SMAD3 KO MOUSE GSE28598 CREEDSID GENE 1159 DOWN
Mus musculus (genes given as human orthologs), ChEA3 benchmark signatures

Content: genes that go down after a single transcription factor is knocked out, knocked down or overexpressed (GEO study)

Genes (307):
NIBAN1, SLC25A10, TNNC2, RHOB, H2AZ1, TENM4, TMEM182, HSPB6, SLC10A6, TSC22D3, H2BC4, CDR2, CDKN1A, HPGD, EMC2, DUSP5, HSPB7, NPDC1, ANXA13, COL15A1, LPIN1, KLF6, AQP2, GATA3, AOC3,
CLDN5, INSIG1, ENPEP, CCN1, CEBPD, CLYBL, CHST1, THBS1, TRPV2, CAPN2, EHD1, IGFBP6, PRXL2B, ITGA6, SYNPO2, BTG1, SERPINH1, TUBB6, TIMP4, MRC1, SULT1A1, CNN1, NPR3, PALMD, PNPLA3,
CRYGB, ILK, TNS1, RASA3, MYO1C, MYL9, PCOLCE2, AMPD3, TSPAN4, LRRC58, AOX1, RND3, ABCD2, GHR, RPRML, MYL6, SLC22A3, TRARG1, DCTN3, NID1, PCP4, H4C8, S100A4, NUDT18, RBP4,
EEPD1, ERRFI1, FSTL1, C1QB, MEST, ITIH5, CD163, GPAT3, TMCC3, AMY1A, ANTXR2, SNHG6, TSPAN17, NNMT, FGFR1, THBD, MBD1, IL5, SDC4, HOXC8, BAG3, COTL1, EMP1, LEP, ACP5,
UNC119, CSRP1, MYH11, BACH1, ANXA1, S100A6, KCTD10, SCN7A, ACTA1, PLAAT3, CMKLR1, SELENOW, HCAR1, RARRES2, OLFM1, AKAP12, ID3, UAP1, CRYAB, FABP5, RANBP9, CPNE2, HTRA1, RRAS, VASN,
RGCC, ADAMTS1, UGDH, DHRS3, CCN2, IRAG1, MYO1B, C4B, PTGR1, SLCO2A1, MAP3K6, CCND2, LYVE1, CALD1, EGR1, SUCNR1, CTSS, ITGA7, TUBA1B, ITGB1BP1, PHLDA3, CDC42EP1, FN1, ZFP36, LGALS3,
HSPB8, FILIP1L, ACTG2, TLCD2, SRPX2, HEPH, XBP1, IDH1, CTSC, KLHL2, PPARG, GPX1, SNCG, CTDSPL, KRT19, RTN2, SNRK, VCL, COL4A1, MSLN, COL4A2, LPGAT1, CCDC80, DMPK, PALM2AKAP2,
ARRDC3, REEP5, FXYD4, TNFRSF12A, GDPD3, LRRC8A, MRAP, DUSP1, MCUB, CHPT1, MEDAG, DAPK1, S100A10, SERPINE1, APOL6, MAP7D1, MOGAT1, CIDEC, TNS2, CAVIN2, PSMD14, EMP3, FAM13A, DNAJB1, SOWAHC,
ACTA2, NNAT, MT1A, GSTA3, ROCK2, RASL11B, CAVIN3, GNAI1, LGALS1, NOCT, FADS3, FST, CITED1, CD68, FHOD3, TGFB1I1, NIBAN2, PF4, C1QA, BNIP3, NAP1L1, MSN, MERTK, TUBA1A, FLNA,
VGLL3, PTGS2, STEAP4, GPT2, SOD3, LTC4S, H6PD, HACD1, SORBS1, PON3, CCL11, SMPX, OSBPL11, MNDA, VIM, DRAM1, UPK3B, PPP1R12A, PDLIM7, TMBIM1, NUPR1, LRG1, TIGD2, MYADM, KLF9,
MMD, C1QC, ADGRD1, WWTR1, TAGLN, BDH1, GADD45G, CHST12, DPT, CHCHD6, FOS, IFRD1, CITED2, EFEMP1, TMEM120A, SYNM, SOST, PGM5, ITGB5, MFNG, PDLIM3, FGFRL1, MYLK, IFNGR1, RAB32,
GADD45A, F13A1, MT2A, NET1, PMP22, GSTZ1, RBM28, ABCG2, SLC43A3, SMTN, RBFOX3, TPM4, SIK2, SOX17, TMEM45B, CAV1, MCAM, MFSD2A, CNN3, CLIC4, NEDD4, TPM2, MCL1, PRELP, HEBP1,
PRSS23, ORM1, CLEC10A, P2RX1, RBMS1, SYCP3, SLC7A10
